Set: Pemigatinib_CHP-212
Species: Homo sapiens
Database: Harmonizome dataset Tahoe Therapeutics Tahoe 100M Perturbation Atlas
Description: Pemigatinib perturbation in CHP-212 cell line (Tahoe Therapeutics)
Set type: drug perturbation
Association: gene-drug perturbation associations by differential expression of gene following drug perturbation
Measurement: gene expression by RNA-seq

Increased expression (100):
- DDX1 (DEAD-box helicase 1)
- GAPDH (glyceraldehyde-3-phosphate dehydrogenase)
- NALF1 (NALCN channel auxiliary factor 1)
- TRIB2 (tribbles pseudokinase 2)
- RPL23 (ribosomal protein L23)
- RPL35A (ribosomal protein L35a)
- LSAMP (limbic system associated membrane protein)
- RPL37A (ribosomal protein L37a)
- VCL (vinculin)
- PTPRD (protein tyrosine phosphatase receptor type D)
- CADM2 (cell adhesion molecule 2)
- ZSWIM6 (zinc finger SWIM-type containing 6)
- ACTG1 (actin gamma 1)
- ASPH (aspartate beta-hydroxylase)
- ADGRB3 (adhesion G protein-coupled receptor B3)
- UNC5C (unc-5 netrin receptor C)
- B2M (beta-2-microglobulin)
- RPS6 (ribosomal protein S6)
- TPT1 (tumor protein, translationally-controlled 1)
- RPS23 (ribosomal protein S23)
- MDGA2 (MAM domain containing glycosylphosphatidylinositol anchor 2)
- SLIT2 (slit guidance ligand 2)
- FTL (ferritin light chain)
- TPM1 (tropomyosin 1)
- ATRX (ATRX chromatin remodeler)
- LINGO2 (leucine rich repeat and Ig domain containing 2)
- RAD51B (RAD51 paralog B)
- FN1 (fibronectin 1)
- HSP90AA1 (heat shock protein 90 alpha family class A member 1)
- BPTF (bromodomain PHD finger transcription factor)
- HOMER1 (homer scaffold protein 1)
- EGR1 (early growth response 1)
- GLCCI1 (glucocorticoid induced 1)
- PDE4D (phosphodiesterase 4D)
- STK38L (serine/threonine kinase 38 like)
- RPLP0 (ribosomal protein lateral stalk subunit P0)
- ST6GALNAC3 (ST6 N-acetylgalactosaminide alpha-2,6-sialyltransferase 3)
- IGFBP3 (insulin like growth factor binding protein 3)
- PTPRG (protein tyrosine phosphatase receptor type G)
- LRRFIP1 (LRR binding FLII interacting protein 1)
- MT2A (metallothionein 2A)
- ZNF609 (zinc finger protein 609)
- DCAF7 (DDB1 and CUL4 associated factor 7)
- ITGA1 (integrin subunit alpha 1)
- KCNQ5 (potassium voltage-gated channel subfamily Q member 5)
- FHIT (fragile histidine triad diadenosine triphosphatase)
- RPS8 (ribosomal protein S8)
- RPS10 (ribosomal protein S10)
- RPL31 (ribosomal protein L31)
- SIK2 (salt inducible kinase 2)
- DLC1 (DLC1 Rho GTPase activating protein)
- RPL13A (ribosomal protein L13a)
- RPS14 (ribosomal protein S14)
- EIF1 (eukaryotic translation initiation factor 1)
- RPL19 (ribosomal protein L19)
- PABPC1 (poly(A) binding protein cytoplasmic 1)
- HLA-A (major histocompatibility complex, class I, A)
- RPS13 (ribosomal protein S13)
- RPS27 (ribosomal protein S27)
- TMSB10 (thymosin beta 10)
- BCAS3 (BCAS3 microtubule associated cell migration factor)
- CDH13 (cadherin 13)
- MYO1E (myosin IE)
- NPAS2 (neuronal PAS domain protein 2)
- ZKSCAN1 (zinc finger with KRAB and SCAN domains 1)
- RPL11 (ribosomal protein L11)
- TLE4 (TLE family member 4, transcriptional corepressor)
- LDHA (lactate dehydrogenase A)
- SYT1 (synaptotagmin 1)
- TBX2 (T-box transcription factor 2)
- RPLP1 (ribosomal protein lateral stalk subunit P1)
- DIAPH2 (diaphanous related formin 2)
- HLA-B (major histocompatibility complex, class I, B)
- POTEF (POTE ankyrin domain family member F)
- PAIP2 (poly(A) binding protein interacting protein 2)
- EGFR (epidermal growth factor receptor)
- TOB2 (transducer of ERBB2, 2)
- SVIL (supervillin)
- PRKCA (protein kinase C alpha)
- YWHAB (tyrosine 3-monooxygenase/tryptophan 5-monooxygenase activation protein beta)
- RPL30 (ribosomal protein L30)
- TMTC2 (transmembrane O-mannosyltransferase targeting cadherins 2)
- RPS16 (ribosomal protein S16)
- RPS15 (ribosomal protein S15)
- PDLIM5 (PDZ and LIM domain 5)
- EFNA5 (ephrin A5)
- TCF12 (transcription factor 12)
- RHOA (ras homolog family member A)
- IMMP2L (inner mitochondrial membrane peptidase subunit 2)
- HSPD1 (heat shock protein family D (Hsp60) member 1)
- ATP2B4 (ATPase plasma membrane Ca2+ transporting 4)
- MCL1 (MCL1 apoptosis regulator, BCL2 family member)
- TBCA (tubulin folding cofactor A)
- LPP (LIM domain containing preferred translocation partner in lipoma)
- NR6A1 (nuclear receptor subfamily 6 group A member 1)
- PDE10A (phosphodiesterase 10A)
- SLC38A2 (solute carrier family 38 member 2)
- TIMP2 (TIMP metallopeptidase inhibitor 2)
- CUX1 (cut like homeobox 1)
- ZRANB3 (zinc finger RANBP2-type containing 3)

Decreased expression (100):
AKAP12, IGF2, HELZ, FAM13A, OGA, PTMA, FNDC3B, DSCAM, MEIS2, KDM3A, NPEPPS, SOS1, NFAT5, FNBP1, TAF1D, MARCHF6, COL3A1, APP, HSPA5, HNRNPU, NRG1, HMGB2, LUC7L3, HIP1, CLTC,
ARID4B, SPAG9, NIPBL, PPM1D, MEF2A, NAMPT, UBE2O, WAC, MAP3K1, NCAM2, NEK7, WDR45B, IGF2BP2, KMT2E, MDM2, KMT2C, SEPTIN2, STARD4, REV3L, PCM1, GARS1, SBF2, TENT5A, ZC3H11A, CDC27,
PLAT, MSI2, CADM1, ADGRG6, MYH10, TPR, HSP90AB1, PPP2R2A, GULP1, FXR1, TNKS, ASCC3, PSD3, ACSL3, PUM2, FOXK2, MBNL2, HAND2, RPS2, TMF1, PTK2, NRIP1, SPTBN1, LCORL, COPA,
CASC3, DYNC2H1, SEC24D, P4HA1, HIF1A, PPP2R5E, NPM1, GOLGA4, TCERG1, NCOR1, PHIP, TENT2, QKI, ASH1L, PFKFB4, PPFIBP1, SMCHD1, C1orf21, CHD9, LMNA, YTHDC1, XPO1, TLK2, CEP95, DENND4C
